Organism: Rattus norvegicus
Source: Enrichr library DrugMatrix
Set type: genes differentially expressed in rat or human cells and tissues after a compound
Resource: https://ntp.niehs.nih.gov/drugmatrix/

Up-regulated or higher (301):
Inhbe, Psmc2, Acta2, Hadhb, Apoe, Col6a3, Lgals3bp, Hipk1, C1s, C2, Uso1, Sorbs1, Btf3, Arhgdib, Dync1i2, Adora3, Spink8, Dcn, Septin2, Myh11, Igfbp5, Tpd52l1, Atp5mf, Popdc2, Selenow,
Alcam, Cnn1, Sfrp2, Smad5, Psmb9, Dnpep, Zfp36l1, Ugp2, Kcna2, Brox, Ilk, Psme2, Ccn3, Hltf, Mmrn2, Son, Psmb10, Copa, Gypc, Tln1, Anxa5, Rbbp7, Rpsa, Capn15, Tpm1,
Chchd3, Tmem134, Npm1, Tceal9, LOC690109, Nnt, Psma6, Rps3a, Rcn3, Marcks, Sulf2, C1qc, Csrp1, Hspa8, Ltbp4, Selenop, Plac8, Sln, Irf1, Ybx3, Ece1, Alas1, Mybpc3, Rbpms, Rpl10,
Tgfb3, Fhl1, Man2c1, Uqcrh, Ctss, Ip6k1, Vim, Serping1, Col6a1, Nipsnap1, Tacr1, P4hb, Nisch, Tmed7, Ncoa1, Nlgn2, Notch2, C1qb, Glod5, Nedd4, Cstb, Nptxr, Rpl23, Aif1, Nudt4,
Tpm2, Rpl32, Cx3cl1, Gja1, Ywhah, Spcs3, Slc38a2, Sert1, Anxa1, Sars1, Lsp1, Pitpnb, Ttn, Stat1, Lyz2, Tmed2, Cav1, Hnrnpk, Ndufs6, Itga8, Calm2, LOC100910973, Tagln2, Lix1l, Cdv3l1,
Atp2b1, Rps19, Tmem223, Rps20, Tmem50a, Tgm2, Nfib, Spop, Itm2c, Fasn, Usp18, Fbln5, Usp14, Acaa2, Ccl6, RGD1309362, Laptm4b, Ehd1, Cd63, Tyrobp, Src, Lrp1, Mpc1, Clic5, Gda,
Trak2, Pnp, Clu, Cryab, Flna, Fads3, Psme1, Eif3a, Ccni, Pla2g5, Selenof, Fgf9, Ltap1, Arfgef1, Zfp36l2, Rnase4, Mrpl32, Cdc50a, Plaat3, Dlc1, Psma4, Abi3bp, S100a4, Rps17, Dkk3,
Trim35, Hspb8, Cd74, Msln, Rarres2, Myadm, Pdia3, Thbs4, Casq2, Rack1, Psma5, Psma2, Tnni3, Cp, Ucp2, Hnrnpm, Rsl1d1, Lcp1, Stard10, Fth1, Sytl2, Txn1, Irf7, RT1-Da, Ppfibp1,
Pmp22, Rpl39, Eif5b-ps1, LOC690768, Hspa5, Timp2, Ptpn11, Sgcb, Nexn, Ndufv2, RT1-DMb, Csrp3, Atp6v0b, Bcap31, Wdr13, Gabarap, Atp5mc3, Rbis, Slc4a1ap, Psmb4, Stt3b, Aoc3, Sdf4, Ptp4a3, Mtx2,
Mgp, Gask1b, Abcc3, Cxxc5, Nrbp2, Ucp1, Ankrd13c, Stn1, Wars1, Pfdn5, Tppp3, Myl3, Clic2, Vdac3, Cxcl9, Slain2, Kmt2b, Cnp, Rnpep, LOC100125365, Atp5f1a, Ube2b, Ddc, Pts, Uba2,
Eln, Rps7-ps20, Postn, Col4a5, Pmpca, RGD1561181, Pgm5, Ivd, Shisa5, C1qa, Lhfpl6, Tspan12, Kank1, Ccdc80, Htra3, Vps25, Araf, Obscn, Cox7b, Acta1, Tgoln2, Alpk3, Pgm2, Bsg, Cox8b,
Rpl29, Gsta2, Auh, Tcp1, Use1, Aldh3a2, Akr1b1, Dennd5a, Rpl12, Fgl2, Tagln, Scn7a, Lage3, Emc10, Ccdc47, Ggh, Mrps5, Clec4a3, Med21, Ndufb8, Gclm, Egln1, Smpd1, Rpl35a, Kdelr2,
Mfap5

Down-regulated or lower (299):
Abra, Acadl, Acadm, Acads, Acadvl, Acat1, Actn2, Acy1, Adamts1, Adprhl1, Agl, Agrn, Aifm1, Akap1, Akt1, Aldh6a1, Amhr2, Apln, Apoo, Arf5, Arid2, Arl2bp, Arl6ip5, Arl8b, Atf3,
Atp1b1, Atp5f1c, Atp5f1d, Atp5mc1, Atp5mc2, Atp5pb, Atp5po, Babam2, Bcas2, Bckdhb, Brd2, Btg2, Bzw2, C1qbp, C20h6orf136, Calm3, Casq1, Cavin1, Cavin3, Ccdc141, Ccnd2, Cdc42, Cdc45, Cdk19, Ciapin1,
Cipc, Cisd1, Ckm, Clpx, Coa5, Col4a1, Coq10a, Coq7, Cox10, Cox14, Cox17, Cox5a, Cox6a2, Cpt1b, Csde1, Ctbp1, Cuta, Cycs, Dcph1, Ddi2, Decr1, Depp1, Desi2, Dhrs11, Dmrt2,
Dram2, Dsp, Dusp7, Dynll1, Echs1, Eef1g, Efnb3, Egr1, Enc1, Esam, Fh, Fhl2, Fos, G0s2, Gadd45a, Gatad1, Gbe1, Gfm1, Glul, Gnb1, Gpc1, Gpcpd1, Gpihbp1, Hadh, Hao2,
Hbs1l, Hibadh, Hk1, Hmga2, Hmgn3, Hrc, Hspb6, Hspb7, Hspe1, Hypk, Ibsp, Id1, Id3, Idh3g, Ier2, Ifrd1, Inha, Inpp5f, Itga7, Jun, Junb, Kansl2, Kcnb1, Kctd6, Kdelr1,
Kgd4, Kiaa1191, Klc1, Klf4, Klf9, Kmt5a, Lamp1, Ldb3, Ldha, Ldhal1, Lmcd1, Lmod2, Lynx1, Lypla2, Macrod1, Manf, Map1a, Mapk8ip1, Mdh1, Mdh2, Mfn2, Mgat3, Mgat4b, Micos10, Mif,
Miga2, Mlip, Mlycd, Mmp14, Mrpl16, Mrpl17, Mrpl21, Mrpl41, Mrpl42, Mrpl43, Mrpl45, Mrps16, Mrps18b, Mrps24, Mrps35, Mrps9, Msl2, Mtch2, Mypn, Nap1l4, Napa, Ndrg4, Ndufa3, Ndufa5, Ndufaf8,
Ndufb10, Ndufb11, Ndufb5, Ndufb7, Ndufs2, Ndufs7, Nme1, Nrep, Nudt3, Oxa1l, Paf1, Pafah1b1, Pck1, Pde4b, Pdk1, Pdk4, Pdlim3, Pecr, Penk, Per1, Pgam1, Pgap6, Phb2, Phlda1, Phldb1,
Phospho1, Phpt1, Pkdcc, Pln, Pola2, Pole4, Ppa1, Ppp1r14c, Ppp1r3c, Ppp2ca, Ppp2r1b, Ppp3ca, Prc1, Prdx1, Prp2, Prph, Psmc5, Psmd2, Psmd3, Psmd6, Ptcd3, Ptgr2, Pxmp2, Pyroxd2, Ramp2,
Ranbp9, Rapgef5, Rbpms2, Rcan2, Rela, Retsat, Rexo4, RGD1563521, RGD1565889, Rgs5, Rhoa, Rhot1, Rnf7, Rock2, Rpl6, Rps10, Rps15, Rps8, Rtn1, S100a1, Samm50, Sdhb, Sdhd, Shb, Slc25a20,
Slc25a4, Slc35f5, Slc6a8, Smap2, Smtn, Sod1, Sox18, Sparc, St3gal5, Stmn1, Sub1, Dst, Taf4, Tafazzin, Tbca, Tcp11l2, Tfrc, Timm13, Timm17a, Timm21, Tle5, Tmed4, Tmem14c, Tmem256, Tmem38a,
Tmem50b, Tmem65, Tmod4, Tnnt2, Tob2, Top1, Tpst2, Trim63, Trim72, Trpc4ap, Ttc13, Ttyh3, Txnip, Uqcc2, Uqcrc2, Usp2, Usp28, Vdac2, Vegfa, Wbp1l, Xirp1, Zeb1, Zfp36, Zfx

Gene list: Ketamine-30 mg/kg in Saline-Rat-Heart-5d
